Organism: Homo sapiens
Source: Enrichr library LINCS L1000 Chem Pert
Set type: genes differentially expressed after treatment with a drug or compound
Resource: https://clue.io/

Up-regulated or higher (122):
AAK1, AASS, ADCYAP1, ADH5, AKAP13, ANXA2P2, APOBEC3B, APOE, ARHGEF3, ARID4B, ASRGL1, ATP5PO, ATP9A, BICD1, BTD, C2CD5, CCL2, CCL25, CCNB1, CDHR1, CEP68, CEP76, CFAP68, CFH, CHRNA9,
CILP, CLU, CPD, CPSF4, CR2, CRY2, CTBP2, CUL4B, CYP1A2, CYP2E1, DDB1, DICER1, DISC1, DNAH3, DNTTIP2, DPM2, DRAM1, DSTNP2, DYRK1B, EDA, ENSA, ERGIC3, ERLIN1, ETV5, FAM120A,
FAM131B, FBXO24, FN1, FOXJ3, FRZB, GBP2, GUF1, HNRNPA3, HNRNPH2, HSP90B1, HSPH1, IGF1R, INVS, ITGA2, ITGA8, JPT2, JUN, KCNK5, KCNN4, KHDRBS1, LOXL1, LYRM1, MELK, MIA2, MYLK,
NCK1, NEU2, NOAZFP, NPHP4, NREP, NUFIP1, PHGDH, PKLR, PKP3, PLCE1, POLR1HASP, POU4F2, PPARG, PRKCH, PTK2B, PWP1, RAD50, REEP4, SH3BP5, SHCBP1L, SLC27A3, ST8SIA3, STX1A, SYNGR3, TBC1D1,
TCF12, TCP11L1, TMEM258, TPI1, UBQLN2, XPO7, XRCC4, ZNF586, ZNF787, ZNF83, ZNF839, ZNF84, ZNF862, ZNF93, ZNHIT1, ZNHIT3, ZNRF4, ZP2, ZPBP, ZRSR2, ZZEF1, ZZZ3

Down-regulated or lower (59):
- ABHD2 (abhydrolase domain containing 2, acylglycerol lipase)
- ACAT1 (acetyl-CoA acetyltransferase 1)
- ACTB (actin beta)
- ADAR (adenosine deaminase RNA specific)
- AP3S2 (adaptor related protein complex 3 subunit sigma 2)
- API5 (apoptosis inhibitor 5)
- ARID3B (AT-rich interaction domain 3B)
- ASAP3 (ArfGAP with SH3 domain, ankyrin repeat and PH domain 3)
- ATP2B1 (ATPase plasma membrane Ca2+ transporting 1)
- ATP6V0A2 (ATPase H+ transporting V0 subunit a2)
- ATXN10 (ataxin 10)
- BBS4 (Bardet-Biedl syndrome 4)
- BMP7 (bone morphogenetic protein 7)
- C6 (complement C6)
- CCL18 (C-C motif chemokine ligand 18)
- CCND1 (cyclin D1)
- CCZ1 (CCZ1 vacuolar protein trafficking and biogenesis associated)
- CHRNG (cholinergic receptor nicotinic gamma subunit)
- CIB2 (calcium and integrin binding family member 2)
- CNOT4 (CCR4-NOT transcription complex subunit 4)
- CPNE6 (copine 6)
- CRCT1 (cysteine rich C-terminal 1)
- CTRB2 (chymotrypsinogen B2)
- CYP3A43 (cytochrome P450 family 3 subfamily A member 43)
- DDX27 (DEAD-box helicase 27)
- DENND3 (DENN domain containing 3)
- DKFZP434A062 (uncharacterized LOC26102)
- DLEC1 (DLEC1 cilia and flagella associated protein)
- EGFR (epidermal growth factor receptor)
- EHBP1 (EH domain binding protein 1)
- EHMT1 (euchromatic histone lysine methyltransferase 1)
- EPB41L1 (erythrocyte membrane protein band 4.1 like 1)
- ESRRA (estrogen related receptor alpha)
- FBXO38 (F-box protein 38)
- FXYD7 (FXYD domain containing ion transport regulator 7)
- GAPDH (glyceraldehyde-3-phosphate dehydrogenase)
- GGA1 (golgi associated, gamma adaptin ear containing, ARF binding protein 1)
- GINS1 (GINS complex subunit 1)
- GM2A (ganglioside GM2 activator)
- GNA15 (G protein subunit alpha 15)
- GOLGA1 (golgin A1)
- HDAC6 (histone deacetylase 6)
- HLA-DMA (major histocompatibility complex, class II, DM alpha)
- HS6ST1 (heparan sulfate 6-O-sulfotransferase 1)
- HSPA8 (heat shock protein family A (Hsp70) member 8)
- IL13RA1 (interleukin 13 receptor subunit alpha 1)
- LPGAT1 (lysophosphatidylglycerol acyltransferase 1)
- MCTP1 (multiple C2 and transmembrane domain containing 1)
- NAV2 (neuron navigator 2)
- NPR2 (natriuretic peptide receptor 2)
- PTPRC (protein tyrosine phosphatase receptor type C)
- RREB1 (ras responsive element binding protein 1)
- SKIC2 (SKI2 subunit of superkiller complex)
- STAT5B (signal transducer and activator of transcription 5B)
- STK10 (serine/threonine kinase 10)
- TBPL1 (TATA-box binding protein like 1)
- TMEM230 (transmembrane protein 230)
- TNFRSF4 (TNF receptor superfamily member 4)
- UBE3C (ubiquitin protein ligase E3C)

Gene list: CPC006 AGS 6H-chemistry 2804-10.0
